IFN BETA
Homo sapiens, PTMsigDB

Category: sites that change under a treatment, curated by PhosphoSitePlus

Proteins with sites that go up (5):
- STAT1 (signal transducer and activator of transcription 1): S727 up; Y701 up; PMID 12759354, 11839738, 14962955, 12068083, 10918594, 15548705 and 8 more
- STAT2 (signal transducer and activator of transcription 2): Y690 up; PMID 15767445, 12105218, 17088085
- JAK1 (Janus kinase 1): Y1034 up; Y1035 up; PMID 15767445, 17088085
- MAPK14 (mitogen-activated protein kinase 14): T180 up; Y182 up; PMID 11839738, 10918594
- STAT3 (signal transducer and activator of transcription 3): Y705 up; PMID 12105218, 17088085
